Organism: Homo sapiens
Source: Harmonizome dataset Tahoe Therapeutics Tahoe 100M Perturbation Atlas
Set type: drug perturbation
Association: gene-drug perturbation associations by differential expression of gene following drug perturbation
Measurement: gene expression by RNA-seq

Increased expression (100):
VCL ALCAM MSN INTS6 FNDC3B DOCK5 MAP4K4 HIVEP2 BCAR3 HMGA2 PDLIM5 CAPRIN2 EFNA5 PICALM SEPTIN9 FKBP5 PRELID2 YAP1 AKAP13 MACF1 RPS12 DOCK4 CRIM1 TBC1D8 FAT1
LUZP1 SMAD3 ZSWIM6 PMAIP1 CDC42BPA KRT6A ZC3HAV1 ARHGAP29 PLXNA2 CTBP2 MCL1 EEF1A1 ERRFI1 RASAL2 CLIC4 PHLDB2 SETX LMO7 SAMD4A ZCCHC7 GRB10 AGAP1 AKAP12 ETS1 SIPA1L1
TJP1 TEAD1 ITPR2 GPR176 CNOT1 FNIP1 NCOA3 FMNL2 SERPINE1 LAMB1 MYH9 AGO2 ANKRD12 PITPNC1 SEMA3C MDM2 TOP1 JAG1 HIVEP1 LNPEP ANKRD33B ARHGAP23 RBMS2 ZBTB20 MBNL1
SLTM TUT7 ASAP2 IRS2 BLCAP ANO6 UACA LPAR1 JAK2 TXNIP KLF12 MBD5 CAMSAP2 TBC1D5 B4GALT5 FRMD6 TRIP12 EHBP1 DDAH1 RASA2 APBB2 VIM CFLAR RNGTT DGKH

Decreased expression (100):
- TIMP3 (TIMP metallopeptidase inhibitor 3)
- GAPDH (glyceraldehyde-3-phosphate dehydrogenase)
- CD55 (CD55 molecule (Cromer blood group))
- NDRG1 (N-myc downstream regulated 1)
- SULF1 (sulfatase 1)
- MEF2A (myocyte enhancer factor 2A)
- MTSS1 (MTSS I-BAR domain containing 1)
- S100A10 (S100 calcium binding protein A10)
- TPT1 (tumor protein, translationally-controlled 1)
- RPS6 (ribosomal protein S6)
- STC1 (stanniocalcin 1)
- GNAS (GNAS complex locus)
- SCD (stearoyl-CoA desaturase)
- FTH1 (ferritin heavy chain 1)
- HLA-B (major histocompatibility complex, class I, B)
- RPS8 (ribosomal protein S8)
- LOC112694756 (uncharaterized LOC112694756)
- TMSB4X (thymosin beta 4 X-linked)
- IGF2 (insulin like growth factor 2)
- RAI14 (retinoic acid induced 14)
- IL1RAPL1 (interleukin 1 receptor accessory protein like 1)
- RPLP1 (ribosomal protein lateral stalk subunit P1)
- RPS21 (ribosomal protein S21)
- LMNA (lamin A/C)
- FLNB (filamin B)
- IFITM3 (interferon induced transmembrane protein 3)
- HSPG2 (heparan sulfate proteoglycan 2)
- PGK1 (phosphoglycerate kinase 1)
- CAV1 (caveolin 1)
- CLU (clusterin)
- RPL8 (ribosomal protein L8)
- BHLHE40 (basic helix-loop-helix family member e40)
- PPDPF (pancreatic progenitor cell differentiation and proliferation factor)
- MARCKS (myristoylated alanine rich protein kinase C substrate)
- RPL35A (ribosomal protein L35a)
- LDHA (lactate dehydrogenase A)
- ANXA2 (annexin A2)
- RPLP2 (ribosomal protein lateral stalk subunit P2)
- ERO1A (endoplasmic reticulum oxidoreductase 1 alpha)
- RPL34 (ribosomal protein L34)
- RPS13 (ribosomal protein S13)
- PRRC2C (proline rich coiled-coil 2C)
- ENO1 (enolase 1)
- EMP1 (epithelial membrane protein 1)
- PKM (pyruvate kinase M1/2)
- IFITM1 (interferon induced transmembrane protein 1)
- ABI3BP (ABI family member 3 binding protein)
- MDK (midkine)
- ARPC5 (actin related protein 2/3 complex subunit 5)
- VDAC1 (voltage dependent anion channel 1)
- RRBP1 (ribosome binding protein 1)
- MKI67 (marker of proliferation Ki-67)
- GOLGA4 (golgin A4)
- CALB1 (calbindin 1)
- SQLE (squalene epoxidase)
- IFI16 (interferon gamma inducible protein 16)
- S100A2 (S100 calcium binding protein A2)
- CSTB (cystatin B)
- ACTN4 (actinin alpha 4)
- AHNAK (AHNAK nucleoprotein)
- CD99 (CD99 molecule (Xg blood group))
- ST3GAL6 (ST3 beta-galactoside alpha-2,3-sialyltransferase 6)
- SEMA4B (semaphorin 4B)
- S100A11 (S100 calcium binding protein A11)
- TMSB10 (thymosin beta 10)
- S100A9 (S100 calcium binding protein A9)
- YBX1 (Y-box binding protein 1)
- SQSTM1 (sequestosome 1)
- IGFBP4 (insulin like growth factor binding protein 4)
- HLA-E (major histocompatibility complex, class I, E)
- HSP90B1 (heat shock protein 90 beta family member 1)
- MT1X (metallothionein 1X)
- CAVIN1 (caveolae associated protein 1)
- RPL11 (ribosomal protein L11)
- KRT17 (keratin 17)
- MT2A (metallothionein 2A)
- ARPC2 (actin related protein 2/3 complex subunit 2)
- RPL19 (ribosomal protein L19)
- MYO10 (myosin X)
- IRF2BP2 (interferon regulatory factor 2 binding protein 2)
- NUCKS1 (nuclear casein kinase and cyclin dependent kinase substrate 1)
- H1-0 (H1.0 linker histone)
- ATP1B1 (ATPase Na+/K+ transporting subunit beta 1)
- S100A6 (S100 calcium binding protein A6)
- RPS27 (ribosomal protein S27)
- EFHD2 (EF-hand domain family member D2)
- TPM4 (tropomyosin 4)
- IER3 (immediate early response 3)
- HM13 (histocompatibility minor 13)
- RPL28 (ribosomal protein L28)
- DDX17 (DEAD-box helicase 17)
- POLR2A (RNA polymerase II subunit A)
- SH3BGRL3 (SH3 domain binding glutamate rich protein like 3)
- DOK5 (docking protein 5)
- LRRFIP1 (LRR binding FLII interacting protein 1)
- IFI27 (interferon alpha inducible protein 27)
- GUK1 (guanylate kinase 1)
- RPL7A (ribosomal protein L7a)
- PODXL (podocalyxin like)
- POTEF (POTE ankyrin domain family member F)

Gene list: Bimatoprost_Hs 766T
Bimatoprost perturbation in Hs 766T cell line (Tahoe Therapeutics)
